Gene list: ZnF1 Thymus Knockout GSE47496
Species: Mus musculus
Database: Enrichr library RNA-Seq Disease Gene and Drug Signatures from GEO
Study: GSE47496
Set type: genes differentially expressed between conditions of a GEO RNA-seq study
Resource: http://www.ncbi.nlm.nih.gov/geo/

Up-regulated or higher (498):
Nusap1, Slk, Eif3e, Rab3gap1, Gm10275, Rag1, Il21r, Khdrbs1, Rpl7, Myl12b, Pa2g4, Cd247, Gdi2, Adipor2, Scp2, Rpl14-ps1, Spata6, Trbc1, Atp5f1b, Clic4, Prkch, Helz2, Vps13c, Macf1, Il2rg,
Fxyd5, Kif23, Xrn2, Myo10, Ets1, Pabpc1, Lcp2, Slc39a6, Rpl10, Aurka, Epb41l2, Cdc20, Thy1, Sema4g, Cenpf, Hdgf, Tacc3, Sp100, Rps23-ps1, Ccnf, Rpl23a-ps3, Zfp280d, Cdkn2d, Mdh1, Psmb8,
Aak1, Ckap2l, Cd8a, Dut, Larp1, Hnrnpr, Anapc1, Sav1, Pik3cd, Rftn1, Map4, Tns3, B2m, GM9864, Gm15500, Smc2, Serinc3, Rps2, Otud4, Gm29216, Pgk1, Arhgap19, Smc4, Rtn3, Mcm5,
Ehd3, Actr3, Apobec3, Hnrnpf, Lrrfip1, Rps6-ps4, Rps17, Top2b, Ankrd6, Srsf1, Ppp1ca, Hcls1, Cyb5a, Ran, Nucks1, Cep192, Pum2, Atp5f1a, Rps14, Tacc1, Rbl1, Utp25, Kif4, Micall1, Nfkb1,
Gm9794, Dntt, Ncapg2, Atp2a2, Odf2, Treml2, Ncapd3, Tial1, Atp1b1, Mob1a, Cd3d, Mrpl24, Mns1, Anp32e, Parp14, Ppm1f, Ewsr1, Ctnnd1, Clspn, Arpc2, Gemin5, Tuba1c, Emb, Ywhah, Nemp1,
Anxa11, Setx, Hdgfl3, Stat1, Rpl6, Dnmt1, Nono, mt-Cytb, Entpd5, G3bp1, Rps27a-ps3, Bub3, Anxa2, Cd8b1, Capzb, Ifi209, Rinl, Rsrp1, Actn1, Cdk1, Dock10, Rps15a, Nde1, Dennd2d, Sptbn1,
Rmnd5a, Kif2c, Ccnb2, Cbx5, Ncapg, Cbx3, Myo1f, Ppia, Anxa6, Ipo5, Stmn1, Npm1, Ubb, Tm9sf3, Nek9, Prdx1, Paics, Il10ra, Tpx2, Sgip1, Arcn1, Cnp, Itgb1, Mapre1, Top2a,
Osbpl8, Smap2, Hnrnpd, Rfwd3, Fmo1, Bltp1, Eef1a1, Birc5, Usp1, Melk, Ahctf1, Crispld2, Rpl10a-ps1, Pik3r5, Msn, Rpl22, Ckap5, Gm8797, Nucleolin, Rasa3, Topbp1, Ywhab, Cdk6, Rpl21, Rgcc,
Arhgdib, Thrap3, Ppp1ccb, Ptpn14, Myzap, Cacng4, Slc16a5, Arhgap11a, Nebl, Hmgn2, Slfn9, Gnb4, Lcp1, Vdac1, Cap1, Aspm, Adcy7, Kif15, Anp32a, Il16, Hjurp, Klhdc10, Tkt, Calu, Mcm6,
Ybx1, Syt14, Gmfg, Pak2, Lmnb1, Rpl4, Lamc1, Shisa5, Usp24, GM20388, Magi3, Rnf213, Slc38a6, Nin, Acp5, Tnfrsf1b, Rgs10, Zbed4, Pimreg, Noct, Cd3e, Ywhae, Ppp1r9b, Gnai2, Rassf5,
Lbr, mt-Nd5, Tubb4b, Desi1, Pfn1, Cnn3, Mki67, Tuba1b, Atp5mc2, Ubr5, mt-Nd6, Mlec, Ctnnb1, Rrm2, Nabp1, Zfp704, Snrnp200, Cd81, Slc9a9, Adgre5, Asf1b, Ikzf1, Nup210, Actr2, Pcna,
Dlgap5, Gm21596, Tpm3, Sema4d, Inpp4b, Sp110, Cnn2, Hnrnpul1, Vrk1, Nup205, Itga4, Nuf2, Ifngr1, Spn, Trim56, Drosha, Tmpo, Rad21, Ssrp1, Gm10288, Ndc80, Hmmr, Copb1, Nup107, mt-Atp6,
Dek, Tnik, mt-Nd1, Gm5641, Rbbp4, Rpn1, Arhgap9, Myh10, Cfl1, Plekhg3, Nap1l4, Cep85, Igsf23, Rps3, Itm2b, Pbk, Lgals1, Bub1b, Cd52, Cd3g, Kif11, Padi2, Rpl31, Sell, Rpl23,
Ptma, Ccnb1, Stt3a, Dtx3l, Gnai3, Psap, Ppt1, Tspan13, Txk, Capza1, Tubb5, Rpl9, Cdc25b, Limd2, E2f8, Aurkb, Slc25a11, Rpl3, Fam163b, Rpl39, Setd5, Rpl15-ps3, Tmsb4x, Hsp90b1, Prpf8,
Cnot8, Selenop, Dpp4, Ncaph, Atp2a3, Pds5a, Rpl35a, Ube2c, Uba1, Fkbp5, Gm525, Gabpb2, Cyth4, Tpd52, Eif4b, Dcaf7, Clic1, Igtp, Lipa, Nopchap1, Lyst, Cyld, Xrcc6, St6gal1, Galnt1,
Itpr1, Incenp, Cd79b, Nek2, Gm10123, Cdca4, Ctcf, Sbf2, Als2, Mcm7, Bptf, Rps4x, Rrm1, Myef2, Racgap1, Fyn, Cdc42, Rbm3, Krcc1, Ccni, Rpsa, Mtrex, Crlf3, Supt16, Chd3,
Plk1, Hmgb2, Eef1b2, Txn1, Atp11b, Tmem245, Skap1, Ifi203, Rps24, Cenpe, Nsd2, Lsp1, Cdca3, Rps3a1, Gm13237, Coro1a, Prc1, Selplg, Gm28661, Eif2s3x, Ablim1, Ergic1, Knstrn, Ncapd2, Gapdh,
Rpn2, mt-Co2, Hnrnpu, Kif22, Ppp1cc, Rack1, Uqcrc2, Cux1, Mef2a, Top3b, Hp1bp3, Frmd6, Rps18, Cacna1e, Rag2, Dck, Arl6ip5, Stag2, Sumo2, Tap1, Slc43a1, Acaa2, Atp1a1, Nsg2, Arl6ip1,
Calm3, Pfkfb3, Nsf, GM20721, Psmc1, Lrrc8b, Kpnb1, Phgdh, Scn4b, Fam234b, Galnt6, Rac2, Rpl32, Lig1, Anp32b, Satb1, Ly6e, Ezh2, Kif20a, Mndal, Dnajc13, Sin3b, Smc1a, Traf3ip3, Mfhas1,
Hdac1, Slc29a1, Atad2, Akr1a1, Kpna2, Hadhb, Dhcr7, Rpl17, Uhrf1, Rps7-ps3, Dock8, Knl1, Hmgb1, Esyt2, Crip1, Cnot1, Dnajc3, Mtss1, Wscd1, Ccna2, Sdha, Trak2, Cpt1a

Down-regulated or lower (498):
Abca7, Abcc5, Abcg1, Abhd13, Abi3, Abtb2, AC149090, Acap1, Actg1, Adcy6, Aff1, Aff3, Agfg2, Ago2, Akap12, Alkbh5, Als2cl, Ankrd11, Ankrd50, Ap3d1, Aqp11, Arhgap4, Arhgap45, Arhgef1, Arid1a,
Arid1b, Arl4c, Arpp21, Arrdc3, Ash1l, Atf4, Atp11a, Atp13a1, Atxn2l, Aup1, Bach1, Bag6, Baz2a, BC005537, Bcl11b, Bcl2l1, Bcl2l11, Bcor, Brd1, Brd2, Brd4, Brpf3, Brwd3, Btg1, Btg2,
Camk4, Camkk1, Capn3, Caprin1, Carmil2, Cbfa2t3, Cbl, Cbx4, Ccdc88b, Ccdc88c, Ccm2, Ccnd3, Ccnl1, Ccnl2, Ccr9, Cd164, Cd28, Cd4, Cd5, Cd6, Cdca7, Cdh24, Cdk17, Cdkn1b, Celf2,
Cerk, Cfap74, Cflar, Chd6, Chst10, Cic, Clk1, Clk3, Clk4, Coro7, Cpsf6, Crebbp, Ctdsp2, Ctsl, Cyfip2, Cytip, Dapk1, Ddx17, Ddx39b, Ddx5, Ddx54, Dgkd, Dgke, Dgkz, Dlg4,
Dnai4, Dnaja1, Dnajb4, Dnajb9, Dnm2, Dusp1, Dusp10, Dusp4, Dusp5, Dyrk1a, Dyrk2, Dzip1, Edaradd, Edc3, Edem1, Eef2, Ehmt2, Eif1, Eif4a2, Eif4g2, Eif5, Eloa, Epc1, Ephb6, Epsti1,
Ercc2, Etnk1, Ezr, F13a1, Fam107b, Fam193b, Fam78a, Fau, Fbrs, Fbxl12, Fbxo33, Fcho1, Fhip2a, Flna, Fmnl1, Fnbp1, Foxp4, Ftl1, Fubp1, Fyb1, Gabbr1, Galnt4, Gatad2b, Gbp4, Gbp8,
Gdi1, Gga3, Gigyf1, Gimap6, Gimap8, Glcci1, Glul, Atp6-ps, Gm15542, Hectd4, Gm17131, Gm20605, Gm42927, Gm45062, Gm8355, Gm9821, Gnb2, Gpr162, Gramd1a, Gse1, Gsk3b, Gtf2i, Gtf2ird1, Gtpbp2, H1f2,
H2-Q2, H2-Q4, H3f3b, H6pd, Hacl2, Hcfc1, Hdac7, Herpud1, Hexim1, Hnrnpa2b1, Hnrnpdl, Hnrnph1, Hnrnpk, Hpcal1, Hs6st1, Hsp90aa1, Hsp90ab1, Hspa5, Hspa8, Hspg2, Hsph1, Id3, Il17ra, Il4ra, Impdh1,
Ino80d, Insig1, Ip6k2, Irag2, Irf1, Irf2bp2, Irs2, Itk, Itpkb, Itpr2, Ivns1abp, Jmjd1c, Jun, Kansl1, Kansl3, Kbtbd2, Kcnh2, Kcnn4, Kdm2a, Kdm3a, Kdm4b, Kdm5b, Kdm6b, Khsrp, Kidins220,
Kif21b, Klf13, Klf3, Klf6, Klf7, Kmt2b, Kmt2d, Laptm5, Lat, Lck, Ldb1, Leng8, Lgals9, Lmo4, Lrch4, Ly6d, Lztfl1, Maf1, Mafk, Man1a, Map1lc3b, Map4k2, Mapk8ip3, Marcks, Mast3,
Mat2a, Maz, Mbd6, Mbnl1, Mcl1, Med13, Mef2d, Metap2, Mgat5, Mprip, Msi2, Msl2, mt-Nd4, Mxd4, Myb, Myh9, Myo18a, Myo9b, N4bp2, Narf, Nav2, Nbeal2, Nck2, Ncor1, Ncor2,
Nfat5, Nfkbia, Nhsl1, Nipbl, Nisch, Nop56, Notch1, Nr3c1, Nr4a1, Nrip1, Nrros, Nsd3, Numa1, Nwd1, Nxf1, Odc1, Ogt, Orai2, Oser1, Otud5, P2ry10, Pafah1b1, Patz1, Pcf11, Pcnx1,
Pcnx3, Pdcd4, Pde4d, Pdk1, Per1, Phf2, Phip, Phkg2, Pik3r1, Pim1, Pip4k2a, Pitpnm2, Pkn1, Plekhf2, Plekhg2, Plxnd1, Pnisr, Pnn, Pnrc1, Pou6f1, Ppp1r12c, Ppp1r15a, Ppp1r16b, Ppp2r5a, Ppp6r1,
Prdm2, Prep, Prex1, Prkd2, Prr12, Prr14, Prrc2a, Prrc2b, Prrt1, Psd4, Psmd3, Pstpip1, Ptbp1, Ptger1, Ptms, Ptov1, Ptp4a1, Ptprc, Ptprf, Rab11b, Rabggtb, Rai1, Rasal3, Rasgrp2, Rasgrp4,
Rbm33, Rbm39, Rcbtb2, Rcsd1, Rere, Rexo1, Rgl2, Rgs14, Rgs2, Rhoh, Ripor1, Rnf145, Rnf169, Rnf4, Rnf44, Rorc, Rpl10a, Rpl11, Rpl12, Rpl13a, Rpl15, Rpl18, Rpl23a, Rplp0, Rplp1,
Rps29, Rps9, Rptor, Rreb1, Safb, Safb2, Sbf1, Scd2, Scrib, Sema7a, Serinc5, Setd1b, Setd2, Sf1, Sf3b1, Sfpq, Sh3kbp1, Sik1, Skic2, Sla, Slamf1, Slc15a2, Slc20a1, Slc25a37, Slc35b4,
Slc38a2, Slc43a2, Slc44a2, Slc6a19, Slc7a11, Smad3, Smarcd2, Smcr8, Smg1, Smim13, Snrnp70, Snx18, Soat1, Son, Sox4, Spata13, Spen, Spns1, Spo11, Sptan1, Sqstm1, Srrm2, Srrt, Srsf3, Srsf5,
Srsf6, Srsf7, Stat5b, Stk17b, Syt13, Sytl3, Taok1, Taok2, Tap2, Tardbp, Tcf3, Tcf7, Tcof1, Tdrd5, Tecpr1, Tet3, Themis, Tiparp, Tle3, Tle5, Tlk1, Tln1, Tmc8, Tmem72, Tnfaip3,
Tnk2, Tnrc6b, Tob2, Tpt1, Tra2a, Tra2b, Trac, Traf4, Traf6, Trbc2, Trib1, Trib2, Trim11, Trp53i11, Trpc4ap, Trrap, Tsc22d3, Tsc22d4, Tspyl1, Tubb2a, Tubb2b, Txlna, Txnip, U2af2, Ubc,
Ube2d3, Ube2i, Ubn2, Ubr4, Ubtf, Uck2, Upf1, Usp19, Usp7, Utp14b, Vps13d, Wdr12, Ythdc1, Zc3h11a, Zfand2a, Zfand5, Zfp207, Zfp36l1, Zfp36l2, Zfp451, Zmiz1, Zfp292, Znrf1
